# Pamoic Acid

Organism: Homo sapiens
Source: Enrichr library Proteomics Drug Atlas 2023
Set type: proteins whose abundance changes after treatment with a compound
Resource: https://www.nature.com/articles/s41587-022-01539-0

Up-regulated or higher (146):
- SLC6A17 (solute carrier family 6 member 17)
- SRCIN1 (SRC kinase signaling inhibitor 1)
- FOXP4 (forkhead box P4)
- RBM4B (RNA binding motif protein 4B)
- RNF130 (ring finger protein 130)
- DCLRE1C (DNA cross-link repair 1C)
- ITGB3BP (integrin subunit beta 3 binding protein)
- DNAJC22 (DnaJ heat shock protein family (Hsp40) member C22)
- DMTF1 (cyclin D binding myb like transcription factor 1)
- COL6A3 (collagen type VI alpha 3 chain)
- EED (embryonic ectoderm development)
- HYLS1 (HYLS1 centriolar and ciliogenesis associated)
- TOMM7 (translocase of outer mitochondrial membrane 7)
- POMT1 (protein O-mannosyltransferase 1)
- LSM1 (LSM1 homolog, mRNA degradation associated)
- ZNF672 (zinc finger protein 672)
- C7 (complement C7)
- CDKN3 (cyclin dependent kinase inhibitor 3)
- PES1 (pescadillo ribosomal biogenesis factor 1)
- EPHA4 (EPH receptor A4)
- SLC29A1 (solute carrier family 29 member 1 (Augustine blood group))
- GNAI2 (G protein subunit alpha i2)
- LAMA5 (laminin subunit alpha 5)
- EHF (ETS homologous factor)
- RELCH (RAB11 binding and LisH domain, coiled-coil and HEAT repeat containing)
- ZNF746 (zinc finger protein 746)
- PAFAH1B2 (platelet activating factor acetylhydrolase 1b catalytic subunit 2)
- TTC9C (tetratricopeptide repeat domain 9C)
- GTF3A (general transcription factor IIIA)
- BRD10 (bromodomain containing 10)
- QTMAN (queuosine-tRNA mannosyltransferase)
- ATG4B (autophagy related 4B cysteine peptidase)
- PRKCQ (protein kinase C theta)
- UTP23 (UTP23 small subunit processome component)
- ELP5 (elongator acetyltransferase complex subunit 5)
- POLR2K (RNA polymerase II, I and III subunit K)
- ANKRD26 (ankyrin repeat domain 26)
- RNF223 (ring finger protein 223)
- MYH2 (myosin heavy chain 2)
- CYTH3 (cytohesin 3)
- SUMO1 (small ubiquitin like modifier 1)
- RPL37A (ribosomal protein L37a)
- SLC35A4 (solute carrier family 35 member A4)
- REEP1 (receptor accessory protein 1)
- SH3YL1 (SH3 and SYLF domain containing 1)
- CTBP1 (C-terminal binding protein 1)
- CEPT1 (choline/ethanolamine phosphotransferase 1)
- GALNT5 (polypeptide N-acetylgalactosaminyltransferase 5)
- BBS9 (Bardet-Biedl syndrome 9)
- ARNT2 (aryl hydrocarbon receptor nuclear translocator 2)
- CENPP (centromere protein P)
- SPEG (striated muscle enriched protein kinase)
- ZNF624 (zinc finger protein 624)
- CEP104 (centrosomal protein 104)
- BRD3 (bromodomain containing 3)
- LRFN1 (leucine rich repeat and fibronectin type III domain containing 1)
- CLTCL1 (clathrin heavy chain like 1)
- FAM241A (family with sequence similarity 241 member A)
- DPF1 (double PHD fingers 1)
- DEGS1 (delta 4-desaturase, sphingolipid 1)
- ACTBL2 (actin beta like 2)
- CLTA (clathrin light chain A)
- NDRG2 (NDRG family member 2)
- FRG1 (FSHD region gene 1)
- DOHH (deoxyhypusine hydroxylase)
- ANKRD39 (ankyrin repeat domain 39)
- PLEK2 (pleckstrin 2)
- SENP8 (SUMO peptidase family member, NEDD8 specific)
- PDCD10 (programmed cell death 10)
- NFYA (nuclear transcription factor Y subunit alpha)
- FBXL6 (F-box and leucine rich repeat protein 6)
- CELSR3 (cadherin EGF LAG seven-pass G-type receptor 3)
- HRH1 (histamine receptor H1)
- DR1 (down-regulator of transcription 1)
- LIMK2 (LIM domain kinase 2)
- MVB12B (multivesicular body subunit 12B)
- LMBRD1 (LMBR1 domain containing 1)
- ZNF593 (zinc finger protein 593)
- BCL2L12 (BCL2 like 12)
- IFFO2 (intermediate filament family orphan 2)
- GRK3 (G protein-coupled receptor kinase 3)
- HMGB2 (high mobility group box 2)
- RPL30 (ribosomal protein L30)
- HTD2 (hydroxyacyl-thioester dehydratase type 2)
- ZNRF1 (zinc and ring finger 1)
- FBXW2 (F-box and WD repeat domain containing 2)
- TBP (TATA-box binding protein)
- LRP11 (LDL receptor related protein 11)
- BCLAF3 (BCLAF1 and THRAP3 family member 3)
- RPS3A (ribosomal protein S3A)
- PIR (pirin)
- BHLHA15 (basic helix-loop-helix family member a15)
- SLC3A2 (solute carrier family 3 member 2)
- NUDT15 (nudix hydrolase 15)
- MTCH2 (mitochondrial carrier 2)
- MSANTD3 (Myb/SANT DNA binding domain containing 3)
- CLIP4 (CAP-Gly domain containing linker protein family member 4)
- MADD (MAP kinase activating death domain)
- TUB (TUB bipartite transcription factor)
- GID4 (GID complex subunit 4 homolog)
- CCDC85B (coiled-coil domain containing 85B)
- HERC3 (HECT and RLD domain containing E3 ubiquitin protein ligase 3)
- SLC25A32 (solute carrier family 25 member 32)
- SAP30L (SAP30 like)
- CBX5 (chromobox 5)
- KCTD2 (potassium channel tetramerization domain containing 2)
- TSN (translin)
- HNF4A (hepatocyte nuclear factor 4 alpha)
- NUDT16 (nudix hydrolase 16)
- ZC3H14 (zinc finger CCCH-type containing 14)
- ACTL8 (actin like 8)
- TSEN15 (tRNA splicing endonuclease subunit 15)
- RUNDC1 (RUN domain containing 1)
- NFIB (nuclear factor I B)
- METAP1D (methionyl aminopeptidase type 1D, mitochondrial)
- ADPGK (ADP dependent glucokinase)
- KMT2B (lysine methyltransferase 2B)
- APOL2 (apolipoprotein L2)
- B2M (beta-2-microglobulin)
- NDUFA6 (NADH:ubiquinone oxidoreductase subunit A6)
- PDGFC (platelet derived growth factor C)
- UBE2B (ubiquitin conjugating enzyme E2 B)
- ACTR1B (actin related protein 1B)
- UBE2D3 (ubiquitin conjugating enzyme E2 D3)
- TLL2 (tolloid like 2)
- BSG (basigin (Ok blood group))
- HDHD3 (haloacid dehalogenase like hydrolase domain containing 3)
- ABCA12 (ATP binding cassette subfamily A member 12)
- DUSP7 (dual specificity phosphatase 7)
- SLC16A10 (solute carrier family 16 member 10)
- LAMP2 (lysosome associated membrane protein 2)
- CBFA2T2 (CBFA2/RUNX1 partner transcriptional co-repressor 2)
- POLR1D (RNA polymerase I and III subunit D)
- REXO2 (RNA exonuclease 2)
- CDC37L1 (cell division cycle 37 like 1, HSP90 cochaperone)
- SRGAP3 (SLIT-ROBO Rho GTPase activating protein 3)
- BTBD2 (BTB domain containing 2)
- RPA2 (replication protein A2)
- MTRF1 (mitochondrial translation release factor 1)
- HNRNPA2B1 (heterogeneous nuclear ribonucleoprotein A2/B1)
- FZD3 (frizzled class receptor 3)
- PRDX4 (peroxiredoxin 4)
- CDCA4 (cell division cycle associated 4)
- DST (dystonin)
- SDF2 (stromal cell derived factor 2)
- CLN3 (CLN3 lysosomal/endosomal transmembrane protein, battenin)

Down-regulated or lower (143):
- AASS (aminoadipate-semialdehyde synthase)
- ABRACL (ABRA C-terminal like)
- ACSL6 (acyl-CoA synthetase long chain family member 6)
- ADAT1 (adenosine deaminase tRNA specific 1)
- ADIRF (adipogenesis regulatory factor)
- AGPAT2 (1-acylglycerol-3-phosphate O-acyltransferase 2)
- ALPK1 (alpha kinase 1)
- ARHGEF39 (Rho guanine nucleotide exchange factor 39)
- ARL13B (ARF like GTPase 13B)
- ATF1 (activating transcription factor 1)
- ATPAF2 (ATP synthase mitochondrial F1 complex assembly factor 2)
- AXIN2 (axin 2)
- AZGP1 (alpha-2-glycoprotein 1, zinc-binding)
- B3GNT3 (UDP-GlcNAc:betaGal beta-1,3-N-acetylglucosaminyltransferase 3)
- CAMKMT (calmodulin-lysine N-methyltransferase)
- CASTOR2 (cytosolic arginine sensor for mTORC1 subunit 2)
- CEP295 (centrosomal protein 295)
- CERS5 (ceramide synthase 5)
- CHKB (choline kinase beta)
- CLN8 (CLN8 transmembrane ER and ERGIC protein)
- CMC1 (C-X9-C motif containing 1)
- CNIH4 (cornichon family member 4)
- COMMD10 (COMM domain containing 10)
- CTSV (cathepsin V)
- DEPDC7 (DEP domain containing 7)
- DMWD (DM1 locus, WD repeat containing)
- DNAJB9 (DnaJ heat shock protein family (Hsp40) member B9)
- DNAJC5 (DnaJ heat shock protein family (Hsp40) member C5)
- DOLK (dolichol kinase)
- ELL3 (elongation factor for RNA polymerase II 3)
- ENTPD7 (ectonucleoside triphosphate diphosphohydrolase 7)
- EREG (epiregulin)
- F13A1 (coagulation factor XIII A chain)
- FCHO1 (FCH and mu domain containing endocytic adaptor 1)
- FMNL1 (formin like 1)
- GALNT11 (polypeptide N-acetylgalactosaminyltransferase 11)
- GALNT4 (polypeptide N-acetylgalactosaminyltransferase 4)
- GK (glycerol kinase)
- HAL (histidine ammonia-lyase)
- HGFAC (HGF activator)
- HPS1 (HPS1 biogenesis of lysosomal organelles complex 3 subunit 1)
- HSBP1 (heat shock factor binding protein 1)
- HYAL2 (hyaluronidase 2)
- IKZF5 (IKAROS family zinc finger 5)
- ITGB8 (integrin subunit beta 8)
- KCTD21 (potassium channel tetramerization domain containing 21)
- KCTD5 (potassium channel tetramerization domain containing 5)
- KMT5C (lysine methyltransferase 5C)
- KRT222 (keratin 222)
- LAPTM4A (lysosomal protein transmembrane 4 alpha)
- LASP1 (LIM and SH3 protein 1)
- LINS1 (lines homolog 1)
- LIPH (lipase H)
- LRP4 (LDL receptor related protein 4)
- LTBR (lymphotoxin beta receptor)
- MCOLN3 (mucolipin TRP cation channel 3)
- MFSD8 (major facilitator superfamily domain containing 8)
- MOB3A (MOB kinase activator 3A)
- MON1A (MON1 vesicular trafficking associated A)
- MPC2 (mitochondrial pyruvate carrier 2)
- MTHFR (methylenetetrahydrofolate reductase)
- NCKAP5L (NCK associated protein 5 like)
- NEK6 (NIMA related kinase 6)
- NEU1 (neuraminidase 1)
- NHP2 (NHP2 ribonucleoprotein)
- NOMO1 (NODAL modulator 1)
- NRP1 (neuropilin 1)
- OBSL1 (obscurin like cytoskeletal adaptor 1)
- OSTF1 (osteoclast stimulating factor 1)
- PACRGL (parkin coregulated like)
- PCGF5 (polycomb group ring finger 5)
- PEX2 (peroxisomal biogenesis factor 2)
- PIGU (phosphatidylinositol glycan anchor biosynthesis class U)
- PIP (prolactin induced protein)
- PLA2G12A (phospholipase A2 group XIIA)
- PLA2G15 (phospholipase A2 group XV)
- POLE4 (DNA polymerase epsilon 4, accessory subunit)
- POMP (proteasome maturation protein)
- PRDM16 (PR/SET domain 16)
- PROS1 (protein S)
- PTPN18 (protein tyrosine phosphatase non-receptor type 18)
- PXDN (peroxidasin)
- RAB30 (RAB30, member RAS oncogene family)
- RANBP17 (RAN binding protein 17)
- RBMS1 (RNA binding motif single stranded interacting protein 1)
- RNF19B (ring finger protein 19B)
- RNF7 (ring finger protein 7)
- RNFT2 (ring finger protein, transmembrane 2)
- RPP25 (ribonuclease P/MRP subunit p25)
- RWDD2B (RWD domain containing 2B)
- SBSN (suprabasin)
- SELENOF (selenoprotein F)
- SELENOH (selenoprotein H)
- SFR1 (SWI5 dependent homologous recombination repair protein 1)
- SLC12A4 (solute carrier family 12 member 4)
- SLC1A1 (solute carrier family 1 member 1)
- SLC25A30 (solute carrier family 25 member 30)
- SLC26A6 (solute carrier family 26 member 6)
- SLC35A3 (solute carrier family 35 member A3)
- SMCR8 (SMCR8-C9orf72 complex subunit)
- SNAP91 (synaptosome associated protein 91)
- SNTB1 (syntrophin beta 1)
- SOX4 (SRY-box transcription factor 4)
- SP4 (Sp4 transcription factor)
- SPATA7 (spermatogenesis associated 7)
- STARD3 (StAR related lipid transfer domain containing 3)
- STEAP2 (STEAP2 metalloreductase)
- STK36 (serine/threonine kinase 36)
- SUCO (SUN domain containing ossification factor)
- TAF1D (TATA-box binding protein associated factor, RNA polymerase I subunit D)
- TBPL2 (TATA-box binding protein like 2)
- TEAD2 (TEA domain transcription factor 2)
- TENM2 (teneurin transmembrane protein 2)
- TK2 (thymidine kinase 2)
- TMC6 (transmembrane channel like 6)
- TMEM200A (transmembrane protein 200A)
- TMEM263 (transmembrane protein 263)
- TMEM87B (transmembrane protein 87B)
- TMEM98 (transmembrane protein 98)
- TRAF3 (TNF receptor associated factor 3)
- TRIM23 (tripartite motif containing 23)
- TTC39B (tetratricopeptide repeat domain 39B)
- TULP3 (TUB like protein 3)
- TXNDC15 (thioredoxin domain containing 15)
- UBL3 (ubiquitin like 3)
- UHMK1 (U2AF homology motif kinase 1)
- ULBP3 (UL16 binding protein 3)
- USP46 (ubiquitin specific peptidase 46)
- VASN (vasorin)
- VMA21 (vacuolar ATPase assembly factor VMA21)
- XYLT2 (xylosyltransferase 2)
- YBX3 (Y-box binding protein 3)
- YIF1A (Yip1 interacting factor homolog A, membrane trafficking protein)
- YIPF6 (Yip1 domain family member 6)
- ZFYVE21 (zinc finger FYVE-type containing 21)
- ZMAT3 (zinc finger matrin-type 3)
- ZNF14 (zinc finger protein 14)
- ZNF267 (zinc finger protein 267)
- ZNF317 (zinc finger protein 317)
- ZNF319 (zinc finger protein 319)
- ZNF616 (zinc finger protein 616)
- ZNF76 (zinc finger protein 76)
- ZNF808 (zinc finger protein 808)
